Markers Present In L6b Serpinb11 Glutamatergic Neurons PMID26727548
Mus musculus, Enrichr library HDSigDB Mouse 2021

Study: PMID:26727548
Set type: gene signatures collected for Huntington's disease research
Resource: https://www.hdinhd.org/

Genes (15):
- Ccn2 (cellular communication network factor 2)
- Cidea (cell death-inducing DNA fragmentation factor, alpha subunit-like effector A)
- Col24a1 (collagen, type XXIV, alpha 1)
- Cplx3 (complexin 3)
- Igsf3 (immunoglobulin superfamily, member 3)
- Inpp4b (inositol polyphosphate-4-phosphatase, type II)
- Lman1l (lectin, mannose-binding 1 like)
- Moxd1 (monooxygenase, DBH-like 1)
- Ndrg1 (N-myc downstream regulated gene 1)
- Ngf (nerve growth factor)
- Nxph4 (neurexophilin 4)
- Tent5a (terminal nucleotidyltransferase 5A)
- Tmem40 (transmembrane protein 40)
- Tnmd (tenomodulin)
- Trh (thyrotropin releasing hormone)
